TIE1
Homo sapiens, Harmonizome dataset LINCS L1000 CMAP CRISPR Knockout Consensus Signatures

tyrosine kinase with immunoglobulin-like and EGF-like domains 1. This gene encodes a member of the tyrosine protein kinase family. The encoded protein plays a critical role in angiogenesis and blood vessel stability by inhibiting angiopoietin 1 signaling through the endothelial receptor tyrosine kinase Tie2. Ectodomain cleavage of the encoded protein relieves inhibition of Tie2 and is mediated by multiple factors including vascular endothelial growth factor. Alternatively spliced transcript variants encoding multiple isoforms have been observed for this gene. [provided by RefSeq, Nov 2011] (NCBI Entrez Gene Database, 7075)

Link: https://ncbi.nlm.nih.gov/gene/7075
Set type: gene perturbation
Association: gene-gene associations by differential expression of gene A following perturbation of gene B
Measurement: gene expression by L1000 assay

Increased expression (249):
RPS4Y1, S100A9, HPGD, HS2ST1, HOPX, S100A7, IMPA2, NPR3, TIMM9, POLE2, BCHE, EIF1AY, CSRP3, SKIC8, GLO1, NREP, SATB2, KDM5D, RPS5, S100A8, SUB1, KRT1, CDC42, HOXB7, CA12,
CCNA2, ADORA2B, NUDT11, PI3, NR2F1, GSTA4, GJA1, DLEU1, MAGEA3, CDKN3, VCAM1, DCUN1D4, S100A12, LMO3, SPRR1B, PSIP1, DLGAP5, AP1S2, SRP72, MALL, IGFBP4, MDFIC, COMMD10, AMD1, RSL24D1,
SELL, TCTA, CRYL1, SLC25A11, CPVL, HACD1, KRT10, TCF21, ERAP2, FASN, ENC1, ARPC5, HLTF, BCAS3, SLC3A1, TPM4, ALDH3A2, TFPI, PLBD1, SFTPD, UGCG, TSPAN6, ACACA, PITX3, TYRP1,
HSDL2, SPINK5, LGALS2, PTGER3, ENO2, BIRC5, PGAM1, LY6D, PRDX4, MFF, RNF14, AQP4, LRBA, PPA2, F2R, TSPAN13, PSMD10, ADAM19, TMEM168, CDC42SE1, GMFB, ALDH1A2, UBL3, HOXB6, SLC26A2,
ATP2B4, LAMP3, BNIP3L, DCP2, AK4, SUCLG1, HAS2, H2AC25, TSEN2, NRGN, FBP1, KIF23, HNMT, ELP5, RXRA, ABHD10, COLEC12, PBX1, ECI2, SFTPC, AKAP7, SPRR2B, ABCE1, VBP1, MAD2L1,
RGS10, DCK, ESD, CYB5A, LSR, TMEM38B, SEPTIN11, HMMR, TMEM267, LSM4, CNOT8, SLC14A1, MREG, SLC15A2, RNF130, KIF20A, MICU2, RPIA, NDUFA3, AKAP11, AOC1, KCNN2, PSAT1, TIPRL, FASTKD3,
MEIS2, FZD5, RIOX2, GLRX5, HPRT1, VDAC1, PLCB1, NEIL3, TMX1, TDP2, DAPK1, DNAJA3, SET, ASF1B, TEX30, FOXF1, HOXA5, RHCG, CNPY3, SRP9, SLC37A4, CST3, NDNF, ARHGEF12, HPCAL1,
THOC7, MS4A6A, F13A1, COMMD8, DMXL1, BAALC, SFXN1, SPC25, S100A2, CD48, PPP3CB, CCL18, SPON1, HSD11B2, DET1, ACTL6A, SDHAF3, GALNT12, IFT57, ADCY7, PPIC, SELENOT, NOL11, DHPS, CRIP2,
FBXW2, DHFR, TRIB2, ENOSF1, SERPINB4, SDHD, E2F8, FCER1A, GUSBP3, DERA, EDNRB, COPS2, LRIF1, NEK7, LBR, MCM6, CTSH, ABCG2, UBE2E1, LAMC1, MPC2, THAP12, TLK2, ATP5F1C, UQCRFS1,
UBE2N, RAB25, SLC30A5, RFC3, CCR7, SLC35A1, MBOAT7, USP9Y, CLCN3, LMNB1, CETN2, WT1, NPM1, SFN, HADHA, PRKAG2, PPAT, MACIR, VWA8, CDK1, CEP55, ZNF124, PPID, BAG2

Decreased expression (250):
HSPA1A, XIC, AZGP1, CFB, F3, NTRK2, KRT23, TM4SF1, DLK1, SERPINA1, ALDH1A1, LSM5, C3, SCGB2A1, MXRA5, NAV2, HLA-DQA1, ROBO1, ADIRF, A2M, RGS5, KRT15, AKR1C1, PEG3, AKR1C2,
FIS1, CDKN1A, ADM, PLAAT3, SWAP70, RGCC, SORBS2, PLAAT4, FZD10, SIK1, PLPP2, TIMP1, TSPAN8, SLCO3A1, BHLHE41, TAC1, COL9A3, GPX2, PPP1R15A, THBS2, RTN2, MMP3, ALB, MMP7, ADGRG2,
PEG10, MSMB, TM9SF3, PIP, COL15A1, PXDC1, CCN2, HSPH1, SYBU, TRIM29, CYB5R2, PLLP, COL16A1, MXRA7, MET, THBS4, MAF, CXCL8, AGT, SCGB1D2, GADD45A, POLR2D, FILIP1L, SPINK1, SGK1,
BIK, CYBA, LUM, ASPN, ISG20, CARD10, CRABP1, GABARAPL1, TPPP3, ATF3, KRT18, RTN1, OXTR, MGLL, TNFAIP3, HSPA6, IRS2, G0S2, SLC12A2, COMP, PTPRN2, ABLIM1, VNN1, ABAT, TESC,
LYN, LGALS1, GREM1, ASS1, VGLL4, BTG2, DNAJB1, IGFBP6, SIRT3, EIF5A, ZBED2, MDK, SERPINA3, IKBKE, SYNM, GPNMB, FBLN2, GPRC5B, OSBPL10, TGFA, IER5, MCAM, MAP4K4, TFF1, ADIPOQ,
PBX3, FOSB, LGALS3BP, CRYAB, IFRD2, EPCAM, GRK5, PELI1, BMP2, RET, SGCE, COL14A1, PDE4B, SERPINB5, CXCL9, SSPN, PALMD, SFRP4, MFAP5, ECM1, USP6NL, VWF, KCNAB1, HMOX1, PTPRE,
AHSG, SOX9, CYP4B1, RGS16, RUNX1, NRIP3, SPOCK1, WDR45, SCGB2A2, PDLIM4, DIPK1A, PSCA, CES1, PPFIBP2, ACAN, TAP1, SERPINA5, TIPARP, COBL, PLAUR, BCAS1, STX4, APOB, TUBB2B, LBH,
AREG, UROD, KRT14, GNG11, DNAJC6, NEU1, BTF3P11, RASGRP3, TSPAN1, NIBAN1, TES, ZNF721, PIK3IP1, FXR1, LPIN2, PADI2, ABCC1, AGTR1, UCP2, DNAJB4, SLC2A3, CAMSAP2, ZNF395, AMBP, RFTN1,
IFRD1, AMPD3, FMOD, NASP, DNAJC12, PCDH9, ARNT2, CSRP2, MKNK2, S100P, DDX42, CHST1, MCM7, IRF6, INSR, BLNK, BEX4, ATP8B1, FGFR1, CPE, TBX3, DDIT3, ACVR1, SNAI2, HMGA1,
ATP9A, SV2C, FGF13, DCLK1, NEFM, PPIF, CCP110, RASSF2, TG, FKBP4, EFNA1, ARHGEF40, HIP1R, PSMD2, CPB1, SLC35E3, LDB3, PDE8B, SNAP25, DKK3, EIF6, PMEPA1, ACAA1, RNF128, PDCD4
